# CPC017 NPC 24H-aminogenistein-10.0

Organism: Homo sapiens
Source: Enrichr library LINCS L1000 Chem Pert
Set type: genes differentially expressed after treatment with a drug or compound
Resource: https://clue.io/

Up-regulated or higher (55):
- CDC14B (cell division cycle 14B)
- MNAT1 (MNAT1 component of CDK activating kinase)
- DPY19L2P2 (DPY19L2 pseudogene 2)
- CACNA1I (calcium voltage-gated channel subunit alpha1 I)
- CTF1 (cardiotrophin 1)
- COL8A2 (collagen type VIII alpha 2 chain)
- CD40 (CD40 molecule)
- CLN3 (CLN3 lysosomal/endosomal transmembrane protein, battenin)
- ADH5 (alcohol dehydrogenase 5 (class III), chi polypeptide)
- SYNGR3 (synaptogyrin 3)
- KNOP1 (lysine rich nucleolar protein 1)
- CYP2J2 (cytochrome P450 family 2 subfamily J member 2)
- CDHR1 (cadherin related family member 1)
- ASGR1 (asialoglycoprotein receptor 1)
- EP300 (EP300 lysine acetyltransferase)
- RBM15B (RNA binding motif protein 15B)
- APMAP (adipocyte plasma membrane associated protein)
- AP2S1 (adaptor related protein complex 2 subunit sigma 1)
- DNAH9 (dynein axonemal heavy chain 9)
- CLCNKB (chloride voltage-gated channel Kb)
- HLA-DRA (major histocompatibility complex, class II, DR alpha)
- GRID2 (glutamate ionotropic receptor delta type subunit 2)
- PPARG (peroxisome proliferator activated receptor gamma)
- ANKRD12 (ankyrin repeat domain 12)
- AOX1 (aldehyde oxidase 1)
- ERLIN1 (ER lipid raft associated 1)
- CCL25 (C-C motif chemokine ligand 25)
- COCH (cochlin)
- SLC29A1 (solute carrier family 29 member 1 (Augustine blood group))
- MVB12B (multivesicular body subunit 12B)
- PLXDC1 (plexin domain containing 1)
- PTK2B (protein tyrosine kinase 2 beta)
- SNCA (synuclein alpha)
- SLC30A10 (solute carrier family 30 member 10)
- GREM2 (gremlin 2, DAN family BMP antagonist)
- ASRGL1 (asparaginase and isoaspartyl peptidase 1)
- PLSCR2 (phospholipid scramblase 2)
- RRP8 (ribosomal RNA processing 8)
- UBE2C (ubiquitin conjugating enzyme E2 C)
- ABHD2 (abhydrolase domain containing 2, acylglycerol lipase)
- SMC1A (structural maintenance of chromosomes 1A)
- ARID5A (AT-rich interaction domain 5A)
- PCDH7 (protocadherin 7)
- SLC27A3 (solute carrier family 27 member 3)
- DCAF10 (DDB1 and CUL4 associated factor 10)
- ASPN (asporin)
- CYP2W1 (cytochrome P450 family 2 subfamily W member 1)
- ADD3 (adducin 3)
- MAIP1 (matrix AAA peptidase interacting protein 1)
- AKTIP (AKT interacting protein)
- VIPAS39 (VPS33B interacting protein, apical-basolateral polarity regulator, spe-39 homolog)
- PAGR1 (PAXIP1 associated glutamate rich protein 1)
- CD81 (CD81 molecule)
- PLP1 (proteolipid protein 1)
- TMEM230 (transmembrane protein 230)

Down-regulated or lower (21):
AKT1 ANO10 BECN1 CDC16 CDKN2D CRYGC CTNNA1 EPM2A EPS8 FUBP1 IFT122 MRPS16 NPBWR2 NR2F6 PMP22 PNLIPRP2 PSMG1 RARB SBSPON TJP1 ZNF821
